CPC015 MCF7 24H-triclosan-10.0
Homo sapiens, Enrichr library LINCS L1000 Chem Pert

Set type: genes differentially expressed after treatment with a drug or compound
Resource: https://clue.io/

Up-regulated or higher (21):
ADH5 AP1M2 APEH APMAP ASRGL1 ATP5MG ATXN10 ATXN3 BNC2 C2CD5 CALM1 CASP10 CDC14B CYP2W1 GNAT1 GYS1 NMT1 NOLC1 PTK2B SLC27A3 SNCA

Down-regulated or lower (17):
ARSD ATP6V0A1 CD40 COPS7B CPNE3 DDX28 DYNC1LI2 FXYD5 HTR3A IGFBP1 ITCH ITPR1 KCNJ16 KRT10 ODR4 TFDP1 XK
